Gene list: Striatum Protein Module pM22 (Darkgreen) PMID26900923
Species: Mus musculus
Database: Enrichr library HDSigDB Mouse 2021
Study: PMID:26900923
Set type: gene signatures collected for Huntington's disease research
Resource: https://www.hdinhd.org/

Genes (53):
- Gnb1 (guanine nucleotide binding protein (G protein), beta 1)
- Lrsam1 (leucine rich repeat and sterile alpha motif containing 1)
- Tbc1d12 (TBC1D12: TBC1 domain family, member 12)
- Utp18 (UTP18 small subunit processome component)
- Med25 (mediator complex subunit 25)
- Tubb4a (tubulin, beta 4A class IVA)
- Atp6v1b2 (ATPase, H+ transporting, lysosomal V1 subunit B2)
- Gns (glucosamine (N-acetyl)-6-sulfatase)
- Paip2b (poly(A) binding protein interacting protein 2B)
- Slc25a4 (solute carrier family 25 (mitochondrial carrier, adenine nucleotide translocator), member 4)
- Vps9d1 (VPS9 domain containing 1)
- Pf4 (platelet factor 4)
- Heca (hdc homolog, cell cycle regulator)
- Hspe1-rs1 (heat shock protein 1 (chaperonin 10), related sequence 1)
- Got1 (glutamic-oxaloacetic transaminase 1, soluble)
- Tuba4a (tubulin, alpha 4A)
- Cmc1 (C-X9-C motif containing 1)
- Ndufa5 (NADH:ubiquinone oxidoreductase subunit A5)
- Nras (Nras proto-oncogene, GTPase)
- Pgk1 (phosphoglycerate kinase 1)
- Fars2 (phenylalanine-tRNA synthetase 2, mitochondrial)
- Slc25a5 (solute carrier family 25 (mitochondrial carrier, adenine nucleotide translocator), member 5)
- Rab3d (RAB3D, member RAS oncogene family)
- Prdx2 (peroxiredoxin 2)
- Cwc27 (CWC27 spliceosome-associated protein)
- Esd (esterase D/formylglutathione hydrolase)
- Ywhab (tyrosine 3-monooxygenase/tryptophan 5-monooxygenase activation protein, beta polypeptide)
- Tubb2b (tubulin, beta 2B class IIB)
- Bsdc1 (BSD domain containing 1)
- Psip1 (PC4 and SFRS1 interacting protein 1)
- Cnksr2 (connector enhancer of kinase suppressor of Ras 2)
- Ncan (neurocan)
- Cct7 (chaperonin containing TCP1 subunit 7)
- Hsp90ab1 (heat shock protein 90 alpha (cytosolic), class B member 1)
- Cnrip1 (cannabinoid receptor interacting protein 1)
- Camk2a (calcium/calmodulin-dependent protein kinase II alpha)
- Txndc15 (thioredoxin domain containing 15)
- Igbp1 (immunoglobulin (CD79A) binding protein 1)
- Tubb3 (tubulin, beta 3 class III)
- Larp4b (La ribonucleoprotein 4B)
- Higd2a (HIG1 domain family, member 2A)
- Atp6v1a (ATPase, H+ transporting, lysosomal V1 subunit A)
- Cox6b1 (cytochrome c oxidase, subunit 6B1)
- Uqcrh (ubiquinol-cytochrome c reductase hinge protein)
- Spag7 (sperm associated antigen 7)
- Rcsd1 (RCSD domain containing 1)
- Purb (purine rich element binding protein B)
- Tubb2a (tubulin, beta 2A class IIA)
- Ramacl (RNA guanine-7 methyltransferase activating subunit like)
- Map2 (microtubule-associated protein 2)
- Hnrnpdl (heterogeneous nuclear ribonucleoprotein D-like)
- Chmp2a (charged multivesicular body protein 2A)
- Tppp (tubulin polymerization promoting protein)
